CPC006 SKMEL28 6H-dg-041-40.0
Homo sapiens, Enrichr library LINCS L1000 Chem Pert

Set type: genes differentially expressed after treatment with a drug or compound
Resource: https://clue.io/

Up-regulated or higher (68):
AAK1, ABI2, ADCY2, ADGRE5, ADH5, ANP32A, ARID1A, ASRGL1, ATP2B1, ATRAID, BHMT2, BTF3P11, C2CD5, C5, CCL25, CDH3, CDHR1, CFAP68, CNOT6, COL8A2, COQ8A, CYP2W1, DDX10, DNAH9, DNTTIP2,
DRD2, DTNA, DYNC2LI1, EAF2, EIF4B, ENTREP3, GDI2, GRIK1, HAVCR1, HOXB8, HSD17B11, IGFBP1, INPP4A, INPP5B, JUN, LIMCH1, LONP2, LSM14A, MAGI1, MAIP1, MAP2K3, MARCKS, MNAT1, MYO10, NOP14-AS1,
NPY, PLK1, POLR2B, PPFIBP1, PPP1CA, PPP1R14B, PSMD10, RBM15B, SLC30A10, STX1A, SYNRG, TBC1D1, TCF12, TNFAIP8, UBAP2L, WASHC3, XK, ZWINT

Down-regulated or lower (66):
LPGAT1 ZNHIT6 PCM1 ALPK3 PTPRA NGRN CDS2 AGL ACRV1 ATP9A DSG2 ZNF783 FGA LDB3 BABAM2 FAM32A HESX1 BAHD1 BAIAP2 DCAF6 ATXN7L1 ZNF669 ITM2B HLA-DRA SLC25A16
CACNA1I DDX60 EPHA3 MACF1 GOLPH3 ADAR CYP17A1 RAB11FIP2 LYRM1 OTOF ESRP2 DHX16 ADCY2 GPR88 ZNF79 AFF1 NPR2 IGFBP3 BLOC1S1 FN1 ZNHIT2 COX5A ART3 ATP5MJ ABHD6
OR10J1 SNTB2 CCKBR APBB2 AHCYL2 APC2 COL18A1 JAK3 CENPS EPB41L1 ENPP1 BNIP3 HADHA USP22 IFNA2 BCAT1
